# GSE210476 9 V 4 RUTAECARPINE HUMAN

Organism: Homo sapiens
Source: Enrichr library RummaGEO DrugPerturbations 2025
Set type: genes differentially expressed after treatment with a drug or compound
Resource: https://rummageo.com/

Up-regulated or higher (296):
ABCB10, ABCC4, ABI1, ACE, ACP5, ACSL1, ACTG1, ACTR3, ADGRD1, ADRA1B, ALCAM, ALOX15, ANGPTL6, ANKRD27, ARCN1, ARF4, ARF6, ARHGAP10, ARHGAP31, ARL13A, ARL8B, ARMC9, ASAP1, ATP1B2, ATP2B1,
ATP6AP2, ATP6V1C2, AZIN1, B4GALT1, BID, BOC, BTG2, CALM2, CANT1, CCL20, CCSER2, CD300LB, CDK12, CDK17, CDK5RAP2, CLASP2, CMTM3, CMTM6, CNIH2, CNN2, CNTNAP3B, COG3, COL25A1, COMMD1, COPB1,
COPB2, CSF3, CYGB, CYP20A1, DCC, DDB1, DDX5, DENND4A, DENND5A, DGKH, DNAJB6, DNAJC25, DNAJC3, DNASE1L3, DOT1L, EGR3, EHD1, EIF5B, ERCC6, EZR, FAM133B, FAM199X, FCER1A, FGFBP2, FNDC3B,
FOSL1, FOXF1, FRMD7, FRY, FSTL3, FUS, GAB2, GALNT11, GALNT18, GCNT4, GDNF, GNAI3, GNGT2, GOLT1B, GPR37, GRHL1, GSR, HAT1, HCFC2, HIPK3, HIVEP2, HIVEP3, HM13, HNRNPC, HNRNPK,
HOGA1, HSPA1A, HYCC1, HYOU1, IBA57, ICAM1, ICAM4, IER3, IER3IP1, IFNL1, IKBKB, IL12B, IL1B, IL1RAP, IL20, IL23A, IQGAP1, IRAK2, IRF8, ISLR, ISYNA1, ITGAE, JAG1, KATNBL1, KCNA3,
KCNIP3, KCTD10, KHDRBS1, KIAA1191, KIF5B, KMO, KPNA4, LAMTOR3, LARP1B, LEF1, LIG4, LITAF, LRIF1, LRP12, LRRC42, LRRC59, LYNX1, MAK16, MAML2, MAP2K3, MAP3K8, MAPK8, MAPKAPK2, MB21D2, MCRIP2,
MICOS10-NBL1, MKNK1, MORF4L2, MSANTD3, MTMR9, MYBPHL, MYH9, NAA15, NCK2, NCR3LG1, NDEL1, NELFE, NEXMIF, NFAT5, NFKBIZ, NHLH2, NINJ2, NIPA1, NIPSNAP3A, NOM1, NOXO1, NPC2, NUDT19, OLFM2, OSTC,
PARVG, PAXIP1, PCGF3, PCYT1A, PDGFC, PDLIM5, PET100, PHLDB1, PHLPP2, PI4K2B, PIP5K1A, PITPNB, PKN2, PLEKHG4, PLPP5, PMM2, POLR1F, PPP1R10, PPP1R15B, PPP2CB, PPP4R2, PSEN1, PTBP3, PTGS2, PTP4A1,
PTX3, PXDC1, RAP2C, RAPGEF2, RASL11A, RASSF3, RBFOX3, RBM3, RBM47, RBM8A, RC3H1, REL, RHOC, RRAD, RUFY2, S100A4, SAR1A, SCAF8, SCGB1D1, SCYL2, SDC4, SEC13, SEC24C, SEC31A, SEC61B,
SEC61G, SEPTIN2, SEZ6L, SFPQ, SH2D3A, SHOC2, SLC71A1, SMC6, SMG7, SPAAR, SPCS2, SPDYE11, SPDYE8, SPMIP2, SPMIP5, SRC, SRF, SRFBP1, SRGAP1, SRP19, SRSF10, SRSF2, STEAP1B, STX12, SUMO4,
SYNE3, SYT1, TAF13, TANC1, TARDBP, TBATA, TCF7L2, TECRL, TEKT3, TIMM23B, TLCD3A, TMA16, TMED2, TMEM39A, TMEM63B, TMEM64, TNFAIP8, TNFSF9, TNIP2, TNNI2, TPRA1, TRA2B, TRAF1, TRIP10, TSPAN32,
TUBB2A, UAP1, UBE3A, UBE3C, UFM1, UGDH, USP12, USP14, USP7, UTP20, UTP23, VSTM2L, WNT4, XBP1, XYLT1, YWHAB, YWHAE, ZC3H12C, ZFX, ZHX2, ZPR1

Down-regulated or lower (234):
PHLDA3, SLC35E2B, ZFP69, ANKRD13D, HEXIM2, TBR1, SLF2, ZSCAN30, MED21, MIS18BP1, TMEM129, ZBED5, DCAF8, KANSL1, EFL1, IRF2BP1, FAM241B, FLII, ZNF740, FAM24B, TSHZ1, TIGD2, CRTAC1, KIF13A, CARD8,
HAX1, PHF3, ZFTRAF1, CYTH4, RPRD2, SMYD4, TEF, RHBDD1, PRPSAP1, SMCR8, RINL, C1RL, H1-0, SV2A, POU1F1, MZF1, KCNN4, PDE4A, ILRUN, PPT2, ANKS1A, BDH2, ARAP1, CAVIN2, RNF168,
WASHC2C, ABCD1, MORC2, FBXO8, ST3GAL1, NSUN7, THAP10, LGALS8, KIAA2013, GALP, ANKRA2, QNG1, SUFU, DNAJC18, ZNF83, ZNF709, THAP8, ACYP1, ZNF280D, MNS1, ZNF114, RNF214, ADH5, CEACAM21, RBM41,
NDP, ZNF212, LRRC66, ADCK2, DOK3, CALHM2, NPAT, CXCL10, RPS6KA4, TMCC1, DTNBP1, XPO7, CEP250, ARHGAP12, TECPR1, CNBP, KIZ, MRFAP1L1, ASXL2, ESRP2, VDR, TMEM86A, B9D2, VAV3, RWDD2B,
JADE1, CNOT7, GPR65, ZNF511, NFATC3, FAM53B, KLHL21, OTUB2, AVPI1, RNF7, NIF3L1, ZKSCAN3, TRIM68, SPG11, PLCL2, RANBP9, ZNF652, DTD2, LMAN2L, PRR12, ATG9A, ZFP64, ACVR1, TSPAN3, C16orf54,
ZNF3, HAVCR2, NXPE3, AP4B1, HPS4, RNF135, NCAPD2, ARHGEF18, CLDN14, PIGC, NDST1, USP8, MRLN, SLC8B1, ZNF157, POLI, PARP2, MBLAC2, MLLT10, PRR15L, SMARCC2, PLGLB2, CPLANE2, MGME1, FBXL20,
ZSWIM9, DZIP1L, PRICKLE4, RPP30, HNRNPA1L2, PAQR9, TBCEL, USP20, BMPR1A, RPAP3, ZIK1, STARD7, OCIAD2, HPS3, TSC22D3, TOP3B, NAA16, ARHGEF7, GDE1, MYL9, TNRC6B, SLC35F6, ABHD8, H2AC25, CEP85,
TSPYL4, REP15, ZNF507, SMARCA2, SLC8A1, STING1, GIMAP1, FAM8A1, FYB1, MTF2, DGKZ, SAC3D1, PRMT9, TRIM65, ZBTB4, PFKFB4, WDR76, MARCHF8, BBX, PHF21A, TONSL, GATA2, ZC4H2, MITD1, DHRS4L2,
ERO1A, MAST3, SLC38A7, PER1, HMGB2, SPTAN1, SP3, TAF6, DAND5, CFAP57, PWWP2B, GLI1, PIP4P2, NSD1, MANEA, GAB3, SLC7A7, LRFN4, PDCD4, KCNJ10, CNPY4, STARD13, GIPC1, RBM12B, TFAP2E,
DCPS, RREB1, LYL1, MRPL49, CBR1, KLF1, INPP5B, SWSAP1, NEK4

Study: GSE210476
